Gene list: ChIP-seq For H3K27ac In HdhQ150 Vs WT Genes Up-Regulated In GSE140117
Species: Homo sapiens
Database: Enrichr library HDSigDB Human 2021
Study: GSE140117
Set type: gene signatures collected for Huntington's disease research
Resource: https://www.hdinhd.org/

Genes (161):
ABCE1, ADAM10, AGPAT4, ALDH1L1, ALDH3B1, ALDH3B2, ARHGAP24, ARL15, ASF1A, ATOH1, ATP5MG, ATP5MGL, B3GALT5, BTC, CCDC88A, CD44, CDADC1, CDCA3, CDK6, CIC, CNTN3, CPA5, DIP2A, DOCK6, DSCAML1,
DST, EDA2R, EFCC1, EPHA10, FAAH, FAR1, FARP1, FGD3, FGF7, FGFBP3, FGFR2, FLNC, FMNL2, FOXD1, FOXJ2, FSHR, FYTTD1, GIPC1, GRIK2, GTF2H2, GTF2H2C, GTF2H2C_2, HADHB, HCN2, HGFAC,
HIVEP3, HLCS, HTRA3, IFT70A, IFT70B, IPPK, ITIH5, JDP2, KDELR1, KIF11, KIF16B, LIFR, LINGO2, LRPPRC, LRRC8C, LRRTM1, LSM1, MAP2K4, MAPRE2, MED16, MED27, MICOS10-NBL1, MIR190A, MIR218-2, MORC3,
MTRF1, MYO1E, NBL1, NDUFB6, NEIL3, NFATC2IP, NFIA, NID1, NKX2-8, NME7, NNMT, NPC1, NR2F1, NR2F2, NRIP1, NSMCE4A, NT5DC1, NUDT2, OAS1, OLIG1, OPALIN, OSGIN2, PACSIN1, PADI2, PCP4,
PDE1C, PDE4A, PDE4D, PDGFRL, PDXDC1, PDXDC2P, PLA2G4A, PLAGL1, PLS1, PNISR, POLE2, PON1, PPP2R5E, PROX1, RAP2A, RASSF8, RBM22, RCC1, RFFL, RHOJ, RNF135, RNF208, RPS6KA5, SACK1B, SCNN1A,
SEMA5A, SEMA6A, SETBP1, SHISA2, SLC7A15P, SLCO1C1, SMAD1, SMIM5, SMOC1, SRP72, ST18, STX18, SYN3, SYNRG, SYT9, TAB2, TBC1D23, TENM4, THBS4, TIAM1, TMED10, TMEM161B, TMEM207, TNRC6B, TNS3,
TRAPPC3, TRIM32, TRMT5, TSHZ1, TUBB4A, TUFM, URM1, WIF1, YPEL2, ZC3H12C, ZNF488
